Chloroquine
Homo sapiens, Enrichr library LINCS L1000 Chem Pert Consensus Sigs

Set type: genes differentially expressed after treatment with a drug or compound
Resource: https://maayanlab.cloud/sigcom-lincs/#/Download

Up-regulated or higher (245):
ACAT2, ACOT7, ACSM3, ACTN1, ADCY1, ADD3, ADGRG6, ALCAM, ANKRD49, ARPC5, ASCL1, ATAD2, ATG3, BHLHE41, BRCA1, BSPRY, BST2, BUB1, C7, CACYBP, CALML5, CCL17, CCL19, CCL21, CCNA2,
CCNB1, CCNB2, CCNE2, CCNF, CD200, CD40, CDC25A, CDC42, CDC45, CDCA3, CDCA4, CDKN3, CENPF, CEP55, CEP57, CHI3L2, CKS1B, CNOT9, COCH, COLEC11, COQ8A, CPE, CTSC, CXADR, CXCL11,
CXCL12, CXCL13, CXCL9, CYB5A, CYP3A5, DCLRE1C, DDAH1, DDC, DHCR24, DHCR7, DICER1, DLGAP5, DMAC2L, DNAJA1, DNM1L, DPT, DSCC1, DTX4, EEF1E1, EIF4G1, EIF5B, EMP2, EPB41L4B, EPCAM, ERGIC2,
ERLIN1, ESPL1, ESRP1, ESRP2, EXO1, FABP4, FADS1, FAM111A, FANCI, FBP1, FBXO21, FDPS, FGL2, FSCN1, FUBP1, GALNT3, GAPDH, GCH1, GEMIN6, GGCT, GMDS, GOLGA8A, GOLGA8H, GREM1, GRWD1,
GUCY1A1, HELLS, HHEX, HIGD1A, HMGCS1, HNMT, HOXC6, HPGD, HSPA8, IARS2, ICAM2, ID1, IFIT1, IKZF1, IRS1, ITGB1BP1, JPT1, KCTD12, KIF14, KLK6, KPNA2, KRT7, LAMC2, LAP3, LAPTM4B,
LGR4, LMNB1, LRP8, LSM2, LSM3, LSM5, LSM6, LSM8, LUM, LY6E, LY75, MAD2L1, MAP3K5, MAP7, MCM10, MCM6, ME2, MELK, MFAP4, MICAL2, MIS18A, MPC1, MRE11, MSH2, MSL1,
MSMO1, MXRA8, MYH10, NAAA, NCALD, NCAPD3, NCAPH, NFIB, NMI, NOP16, NR2F2, NUP43, NUP85, PALLD, PBX3, PCNT, PDE10A, PDSS1, PEBP1, PFKP, PGAM1, PIK3C2B, PITPNB, PITRM1, PLK1,
POLA2, POLR3K, PON3, PPA1, PPARG, PPFIBP2, PPP3CA, PROM1, PRPF4, PURA, RAD54B, RELN, RGS17, RIOX2, RPL10, RPP38, RPS26, RRS1, RUFY3, SC5D, SLC25A14, SLC29A2, SLC37A1, SLC37A4, SLC39A4,
SMAD6, SMC1A, SOBP, SORL1, SPINK2, SPINT2, SPTAN1, SQLE, ST7, STAR, STUB1, SUMO3, SYNCRIP, TACSTD2, TAF1D, TBL1XR1, TCP1, TDO2, TENT5A, TFDP1, TFRC, TGFBR3, TGM2, TIMCC, TIMM9,
TJP2, TMEM97, TMPO, TMX4, TNFRSF11B, TPX2, TRIP13, TSLIG3A, TSPYL4, TSPYL5, TXNDC9, TYRP1, UBE2C, UBE2E3, VAMP8, VANGL1, VCL, XRCC5, ZBTB18, ZFPM2

Down-regulated or lower (249):
MPPED2 SLC16A6 TNFAIP6 IL10RA EIF1AY ZNF580 FUCA1 S100A9 MAGED2 BRD2 NOVA1 NEFM KLF9 CPA3 LHFPL2 DDIT4 ASMTL STK32B GSTA4 HMOX1 YPEL5 REG1A FOXO1 WDR41 CLDN10
KRT5 OPHN1 C1QB CTSB TNFRSF10B ALAS1 ADAM9 GPX1 BTG1 ZKSCAN1 PFKFB3 METRN PTPRE GNAI1 SDC3 TMEM158 MAP1LC3B UFM1 GZMB HBB SERPINA5 BCL3 RPS4Y1 IFITM2 TRIP6
TRAPPC6A CRYAB HERPUD1 NPC1 CXCL3 GNA15 MFAP5 IFITM3 PER1 DMPK ANXA4 BPGM FBN2 CPB1 PPP1R15A HBP1 CANT1 AQP3 ZNF264 KCNJ15 ALDH4A1 VAMP2 KRT6A IFI16 ATP1A2
RGCC CTSD CCN2 ANPEP EDEM1 BECN1 CIAO3 GATM F2RL1 COG5 DHRS3 P2RX4 BLVRB PJA2 P2RY14 NINJ1 SLC1A3 ABCG1 VSIG4 CLEC5A CA12 RASGRP1 ABCG2 TXNRD1 SELENBP1
CYFIP2 PTPRZ1 MAP3K8 KDM6B S100A8 ZMAT3 VEGFA ADH5 ATP6V1D CAP2 CHAC1 SUPV3L1 SLC7A1 EMX2 ATF4 TPSAB1 BTG2 NCF4 CD163 FGG LPL PTP4A1 DDX3Y TIPARP DNMT3A
HIP1 FKBP14 ALDH1A1 NUCB1 PGC OLFML2A GPM6A NRCAM SCD5 YIPF6 SLC7A11 SIK1 GADD45A ST6GALNAC2 TSPAN5 SLC38A1 SQSTM1 EIF2AK3 ITGA6 SLC6A8 WDR13 HYOU1 DDIT3 ARL8B HS3ST2
TSPAN1 KRT15 IPO13 CHI3L1 GLUL P3H2 CORO2B EGR1 NOP53 EMP1 CLU RNF19B ASNS CCNG2 SAT1 GNLY LAMB2 CLCN3 COPS7A FGFR3 SELENOP SNCA PLPP3 LDOC1 RYBP
MOSPD1 HPSE ZNF586 ABCC5 C5AR1 FTH1 IRF9 SPRED2 EDN3 KDM5D RBP1 GDF15 CD9 CRABP2 ALDH3A1 PFKM SLC3A2 IFRD1 HDDC2 GPM6B RAMP1 CRK ATF3 ANXA9 WDR45
TPSB2 FKBP11 FOSL2 HSPA13 ARFGAP3 GYPC FCGRT TGIF1 ORAI3 CPM GABARAPL1 MET NAMPT TIMM22 RCAN1 AHNAK2 DLD AHCYL2 YBX3 PRF1 SPP1 RUBCNL ADA FBXL7 RBPMS
PTN NOTCH1 HOXC10 PDE4D DNAJB9 PTHLH NUPR1 TSC22D3 FBLN1 SERPINB2 STC1 MLF2 TPP1 ECI1 KCTD5 SPATA20 CLDND1 ZHX2 IL1A SMOX ADIPOR1 STOM CDKN1A SLC47A1
